Gene set: BRD-K42411085
Species: Homo sapiens
Database: Harmonizome dataset LINCS L1000 CMAP Chemical Perturbation Consensus Signatures
Set type: small molecule perturbation
Association: gene-small molecule associations by differential expression of gene following small molecule perturbation
Measurement: gene expression by L1000 assay

Increased expression (40):
HS2ST1, TGFB3, PAICS, PAN2, RARRES1, NCKAP1L, UBA5, ERMP1, CDS2, ITGB2, MTUS1, MBOAT7, NME1, SLC22A14, CHODL, TCF7L2, ICOSLG, MYBPH, SPG21, DENND2D, HCLS1, BMP1, TBC1D1, PLIN4, SLC12A8,
CYP26B1, TCEAL2, SLC39A8, SLC2A5, IFNAR1, TREM2, GDF9, UTP18, ATF6, DOCK3, WNT4, WDR33, DPF3, NGDN, SNX10

Decreased expression (59):
SLC27A3, ALDOA, EPHA3, PHKG2, NFATC4, GYPE, ARG1, PAH, ZFR2, RPL19, KCNK2, CCP110, ZMYM2, CHAT, DRAP1, NRG1, RNF5, NELFE, CHRNE, CSNK1G2, DDO, ZBTB16, PNKP, APOA2, CORO7,
C5AR2, UCP1, RPL4, EMP2, TFF3, PEX2, EXOC2, GRM6, G6PC1, TLE6, PRAMEF10, ART4, MYH4, ELOB, APOM, HERC3, ALDOB, NLRP1, GLDC, ADH5, ZNF34, HAGH, HAL, TNFRSF14, GBX2,
KEL, SGF29, MAGEC1, UBA52, NR0B2, DNASE1, ADAMTS8, GPATCH2L, ZMIZ2
